Gene set: CPC014 A549 24H-s1170-10.0
Species: Homo sapiens
Database: Enrichr library LINCS L1000 Chem Pert
Set type: genes differentially expressed after treatment with a drug or compound
Resource: https://clue.io/

Up-regulated or higher (78):
ETV2 NPRL3 MOG ABCA1 PPFIBP2 GUF1 NOP14-AS1 CLASP2 HNRNPA3 ATP6V0E1 STK10 APOE BAIAP2 COMMD4 ARID4B CHERP USP14 CACNB2 P2RY13 CFH HESX1 FRS2 ELP4 FBXO24 CBLL1
FRZB DOCK9 CD40 CLDND1 HUS1 TNFRSF11B DNM1L MPP3 LRPAP1 KIAA0753 PKP3 JUN PROS1 PPP2R5D DGCR6L GNL3L TAPBPL CCDC144A CDK2AP1 PLS1 CNPPD1 TCTA CREBBP LOXL1 ZNF669
ATF2 HK1 ERGIC3 CNTN2 PLPBP PMAIP1 GSDME ASCL1 CDO1 IGF1R C1QL1 MAPRE3 PRKG1 DEXI FERMT2 CASP6 DTL FOXI1 USP6NL MTF2 AOX1 DSTNP2 TCAF1 DPT CACNA1D
ERG28 INF2 HERC5

Down-regulated or lower (102):
- ASS1 (argininosuccinate synthase 1)
- CES3 (carboxylesterase 3)
- PLEKHH3 (pleckstrin homology, MyTH4 and FERM domain containing H3)
- PHC1 (polyhomeotic homolog 1)
- CNGB1 (cyclic nucleotide gated channel subunit beta 1)
- GRK3 (G protein-coupled receptor kinase 3)
- IL1B (interleukin 1 beta)
- IMPDH1 (inosine monophosphate dehydrogenase 1)
- CREBL2 (cAMP responsive element binding protein like 2)
- GPX7 (glutathione peroxidase 7)
- EIF4EBP1 (eukaryotic translation initiation factor 4E binding protein 1)
- TRAPPC3 (trafficking protein particle complex subunit 3)
- ZMIZ1 (zinc finger MIZ-type containing 1)
- CYP2D6 (cytochrome P450 family 2 subfamily D member 6 (gene/pseudogene))
- EML3 (EMAP like 3)
- COL4A6 (collagen type IV alpha 6 chain)
- EED (embryonic ectoderm development)
- ASB1 (ankyrin repeat and SOCS box containing 1)
- ADAM3A (ADAM metallopeptidase domain 3A (pseudogene))
- CYB561D2 (cytochrome b561 family member D2)
- CD7 (CD7 molecule)
- ACTR5 (actin related protein 5)
- BCR (BCR activator of RhoGEF and GTPase)
- BCLAF1 (BCL2 associated transcription factor 1)
- FUBP1 (far upstream element binding protein 1)
- FAM215A (family with sequence similarity 215 member A)
- C2CD2 (C2 calcium dependent domain containing 2)
- ACTB (actin beta)
- ADAM5 (ADAM metallopeptidase domain 5 (pseudogene))
- TIMELESS (timeless circadian regulator)
- FGF18 (fibroblast growth factor 18)
- LAGE3 (L antigen family member 3)
- H2AZ2 (H2A.Z variant histone 2)
- GUCA2B (guanylate cyclase activator 2B)
- AURKA (aurora kinase A)
- BNIP3 (BCL2 interacting protein 3)
- BCKDK (branched chain keto acid dehydrogenase kinase)
- ADCK2 (aarF domain containing kinase 2)
- CDKL5 (cyclin dependent kinase like 5)
- CETN3 (centrin 3)
- CENPA (centromere protein A)
- DBN1 (drebrin 1)
- KIFBP (kinesin family binding protein)
- CD47 (CD47 molecule)
- FERMT2 (FERM domain containing kindlin 2)
- ADCY1 (adenylate cyclase 1)
- HROB (homologous recombination factor with OB-fold)
- FRAT2 (FRAT regulator of Wnt signaling pathway 2)
- SNCA (synuclein alpha)
- ZNF862 (zinc finger protein 862)
- CDC16 (cell division cycle 16)
- ESRRA (estrogen related receptor alpha)
- ATP6V1D (ATPase H+ transporting V1 subunit D)
- CDC14B (cell division cycle 14B)
- REX1BD (required for excision 1-B domain containing)
- MIR9-1HG (MIR9-1 host gene)
- COL5A1 (collagen type V alpha 1 chain)
- ACOT13 (acyl-CoA thioesterase 13)
- CIAO3 (cytosolic iron-sulfur assembly component 3)
- DEGS1 (delta 4-desaturase, sphingolipid 1)
- ZNF821 (zinc finger protein 821)
- OXCT1 (3-oxoacid CoA-transferase 1)
- FLJ11292
- TFDP1 (transcription factor Dp-1)
- HCG4 (HLA complex group 4)
- SATB1 (SATB homeobox 1)
- CHML (CHM like Rab escort protein)
- PARP2 (poly(ADP-ribose) polymerase 2)
- NUP93 (nucleoporin 93)
- COPZ2 (coat protein complex I subunit zeta 2)
- GNAS (GNAS complex locus)
- ABHD2 (abhydrolase domain containing 2, acylglycerol lipase)
- CD86 (CD86 molecule)
- ARHGAP35 (Rho GTPase activating protein 35)
- DUSP3 (dual specificity phosphatase 3)
- OPLAH (5-oxoprolinase, ATP-hydrolysing)
- AGXT (alanine--glyoxylate aminotransferase)
- STAT5B (signal transducer and activator of transcription 5B)
- MYL9 (myosin light chain 9)
- BAD (BCL2 associated agonist of cell death)
- DDX27 (DEAD-box helicase 27)
- GFI1B (growth factor independent 1B transcriptional repressor)
- ZSCAN18 (zinc finger and SCAN domain containing 18)
- CLSTN1 (calsyntenin 1)
- MAPKAPK5 (MAPK activated protein kinase 5)
- EIF5B (eukaryotic translation initiation factor 5B)
- EID1 (EP300 interacting inhibitor of differentiation 1)
- CHD7 (chromodomain helicase DNA binding protein 7)
- NALF2 (NALCN channel auxiliary factor 2)
- CDC23 (cell division cycle 23)
- LSR (lipolysis stimulated lipoprotein receptor)
- H2AC8 (H2A clustered histone 8)
- GUCY1A2 (guanylate cyclase 1 soluble subunit alpha 2)
- DAXX (death domain associated protein)
- DLEC1 (DLEC1 cilia and flagella associated protein)
- AQP1 (aquaporin 1 (Colton blood group))
- DRAP1 (DR1 associated protein 1)
- SACK1E (scaffolding CK1 anchoring protein E)
- LST1 (leukocyte specific transcript 1)
- CCNC (cyclin C)
- TOR1A (torsin family 1 member A)
- JMJD6 (jumonji domain containing 6, arginine demethylase and lysine hydroxylase)
